# NPM3

Organism: Homo sapiens
Source: CM4AI KOLF21J CRISPRi Gene Perturbation Atlas, Harmonizome

Up-regulated genes (225):
PDC PRB2 MEIG1 OTX1 HSPB9 SH2B2 P2RY6 CTIF PTPRC RAET1E TTC36 NLRP3 GBP4 RIMS3 PNPLA1 TAT POTEI C17orf113 TTC9B HTR4 ADTRP PSMB5 MST1R BRDT MAD2L1BP
SRD5A2 MPP3 KLK15 NR4A3 ACACA ADAT3 ANKRD39 ZNF250 TMEM215 ERICH6B IVD VPS13D PRSS37 OR1R1 BHLHA15 SPACA5 PDHA1 ERVV-2 KHDC1L IDH2 MUC13 PI16 ADGRG1 ATP13A4 SCG2
CH25H NTRK1 INSRR FHIT CA2 AADACL3 ANKS4B TMED6 LGALS4 ISM2 GABRA6 KRT72 VWA7 LRRD1 SLC9A2 TMEM273 MEF2C USP19 G6PC1 STXBP4 FGL1 SERPINE2 PMCH PNPLA8 C9
ZNF492 CNTFR PGA5 TRIM52 GIPC3 ALDH3B2 PRKAG1 VAV1 CDK11B H3C13 SLC35E3 FAM135B PSENEN MYRIP LCAT GSDMA SPEGNB GAD2 RSPH10B2 REV1 H2BK1 MILR1 FERRY3 FGFBP3 ACSS3
CD33 OR2AT4 DUT DEFB109B VAX2 SLC26A1 APOF EMILIN3 LAMB4 TMEM121 TRAPPC4 NYAP2 CLCA4 TRPM2 SLC25A45 ELFN2 ZNF662 G6PD MYL10 PRTN3 ACOD1 MS4A18 HSF4 NRGN CCDC144A
GABRR1 FCRLB MLIP GNLY SP100 DMRTB1 CNTLN UTS2 TIMELESS HKDC1 KCNQ3 CXorf58 AMER3 ARID5B OCM IL19 CLEC5A AMN GLRB ZNF623 ADAMDEC1 FGF21 DCP1B PLD1 CYP2C19
MAN2B1 NGFR FGL2 PTGIS SLC12A5 MYPN SOX1 PATJ COX4I2 NR0B1 NXF2B TBX1 CSE1L PLA2G4C XPNPEP2 CLEC4E ZDHHC17 CIITA ASCL1 TAS2R1 VIT SAP18 AGBL4 CWH43 GLYAT
POM121L2 IL4 TMEM132B ZNF575 AHI1 NKX6-2 LHFPL7 CLEC20A SLC5A8 NCR3 PRR4 CAMK2B CPA4 FOSB GPR75 CATSPERZ OR14J1 MRPL24 S100A5 IRF4 NMUR1 FOXN4 CST1 CBLN3 LGSN
TGM5 WNT11 GPR150 C1orf210 RNF17 FNDC5 PXT1 H2BC26 SMKR1 ACKR1 OR52E5 CYP2C9 LDHC POU3F2 ASAP3 SERPINB10 PRH2 C11orf16 SLC39A13 ZFP57 AZGP1 TRPM8 PRPH RAD18 MOS
